BRD-K16136897
Homo sapiens, Harmonizome dataset LINCS L1000 CMAP Chemical Perturbation Consensus Signatures

Set type: small molecule perturbation
Association: gene-small molecule associations by differential expression of gene following small molecule perturbation
Measurement: gene expression by L1000 assay

Increased expression (217):
TSC22D1, CASP4, TAPBPL, RFC2, SORD, GNPDA1, TMEM62, DAP3, CETN2, STYXL1, ATF3, NFKBIE, SECTM1, TWF2, CTSS, CHRNB1, STAMBP, SDF2L1, HOXC5, MANF, PRCP, LGR5, QDPR, MAD2L1BP, GSTO1,
AVPI1, UBE2V1, BARX1, DNAJC1, SP110, THAP3, LDB3, ROM1, XPA, NENF, VAMP8, COCH, RAB32, ADCK2, TRIP4, PDIA2, FKBP2, DNAJC22, S100A3, PARN, PHYHIP, CCN6, RAMP1, MXI1, LYZ,
LIAS, SPCS3, HEMK1, AP3S2, TMEM134, MR1, UNC5B, ABCG2, RFPL3, BUD23, DLX2, LCMT1, FCER1G, GEMIN7, STOML1, PPID, ZNF280A, UFSP2, NSUN3, CPA3, NT5C2, VILL, SLC44A4, MSRB2, NDUFAF3,
MPI, KRT10, CSF2, VPS11, POF1B, EPM2A, SAT1, TFF1, COX7A2L, TSPAN31, CLGN, HAAO, NMB, DIO3, RTF2, H2AC8, RRAS, MNS1, IFT56, DDOST, RPL27, TESK2, PLEKHA1, PDE1B, REXO5,
CHCHD2, TYROBP, SPINT2, CD177, VPS35, PIR, ZFP36L2, PSD, LRRC42, INPP1, BAG1, IQCK, AGO4, VWA5A, RPAIN, STX12, OGFOD2, LEF1, OARD1, MIPEP, TMED3, DHRS11, ZNF91, CYB561D2, SCAND2P,
LRRC23, SIL1, SEC61A2, NFE2L2, GMFG, ADCY2, WIF1, TUBB1, NIT2, GSDMD, NSMCE4A, TMEM127, TPPP, MB, S100A13, CHAF1B, FIS1, MYOM2, COPS6, STYK1, DGUOK, TFG, SLC35E3, CLN5, RGS2,
CDC16, SFMBT1, POLR2G, XPNPEP1, CD160, SFT2D2, STON1, CHRNA2, HOXC11, HILPDA, MAP6D1, B2M, HEXB, ISG20, EIPR1, KLRC3, PSMD13, ALOX5, CYB5R1, MVD, RPS14, CCS, MED27, GNS, CPA4,
ZNF552, HEXA, RAE1, RAB20, RPS27, CCDC85B, RBMX2, CD2, METRN, PDIA5, CDK4, TMBIM1, HLA-A, PGGT1B, UBE2L6, AARSD1, PRKG2, PARP16, TTC39A, ITM2C, IFT52, TRMO, IFNB1, MBD5, CERS6,
COQ3, FRK, IDI2-AS1, PPARG, CLDN4, LPAR1, ATP6V1F, ARL3, TFDP2, TPK1, GALNT12, GLB1, TGFA, ACOT9, ANKRD1, NECAB2, UQCRC2

Decreased expression (276):
SUPT16H, RBM25, OXTR, FAM193B, USP22, DNMT3B, PEPD, CNOT6, AP5M1, HELZ, DDX41, HS3ST3A1, SF3B4, PRCC, FAF2, FBXW2, MECP2, MED13, PPP4R1, USP32P2, PRL, TERF1, AREL1, MAPK1IP1L, KATNIP,
PLCB4, NPLOC4, TMEM120B, KPNA2, ARID1A, SAP30L-AS1, PLXNA1, RASA1, BCOR, EIF4G2, DENR, ICE1, NUP210, GSE1, MAP3K9, RBM26, NISCH, TYMS, SLAMF1, RECK, POU5F1B, GTSE1, HNRNPH3, UBTF, FERMT2,
TMX1, HNRNPA2B1, KIAA1549L, USP10, KMT2B, TASOR, POU5F1P3, DCAF4, TANC2, SMC3, TNFRSF8, MYO9B, CETN3, MSH6, SUSD6, FOXI1, CACNA2D1, RAD21, PCF11, LATS1, ATP6V0A4, LYPLA1, HNRNPAB, ACSL4, ABCA1,
BCLAF1, KRTAP5-9, NUP153, UPB1, KLHL29, DMXL1, DICER1, WDR59, ZNF335, ZBTB38, PSME3, COL4A3, ATP1A1, RHOBTB3, CPNE3, EPB41L2, MAML1, NF1, GLDC, ARID3A, NUP62, FMR1, NID1, CAD, VAC14,
KLHL3, PRRC2A, GMNN, ZCCHC14, BICD1, CDH16, TLN1, CLCNKB, HNRNPH1, LMNB1, TSC1, GOLPH3, PARP1, CARM1, PTK2B, RGS17, UBR5, RAD54L2, CBL, CHRM3, POMT1, LTBP2, CNR1, PIP4K2B, CRHBP,
GPR75, PCDHGC3, HLTF, SNX19, PCGF3, LPAL2, FGF12, TYK2, ADGRL2, EPB41L5, DAZL, TRIM22, CUL5, FKTN, SKP1, ZYX, CUL3, ARSJ, SH2B2, PRRC2B, ZNF146, ZNF354A, VGLL3, REV3L, PDPR,
FNBP1, PANK3, MAP3K5, SETD1B, SRPRB, ASPM, BPTF, PSG4, MDN1, COL1A1, RFX7, COL4A1, JRKL, PRRC2C, MAP3K4, SNORA21, VPS72, RNF220, SYPL1, CAPZA1, PNPLA6, BRWD1, SIN3B, USP34, CHST4,
IKZF2, DESI1, SETD5, SLC4A7, RHCG, CENPT, VPS13B, COL5A1, CHD9, CSAD, AKAP6, PSG5, TDO2, CYP3A7, ACIN1, RBM12B, CHTOP, ANGPTL3, XPO1, CAPN15, DLGAP4, KRT23, KDM3B, MPRIP, HACD3,
CHSY1, FASTKD1, TGFB1, PTPN11, HIF1A, SOCS1, RBCK1, TROAP, PKD2, PGS1, FOXN3, ZNF208, CPSF6, AMOTL2, CENPF, ARID5A, ZNF23, GOLGA8A, CCDC198, TAF4, IRAK3, MED12, TMEM260, OPN1SW, RAB14,
FOXL2, FBXO21, ENTPD5, SGSM2, MACF1, CDH2, FANCL, CORO7, AVL9, BAZ2A, CRMP1, AUTS2, ZNF217, PAXBP1, FAM13B, HYAL1, ATMIN, USP27X, RPRD2, LRP6, GGA3, FOXH1, ARID4B, OPRPN, CBX5,
LINC01278, KTN1, ZFR, HSPA2, HIGD2A, ZMPSTE24, ADH1B, S100PBP, TPX2, TARS1, HMBOX1, PITPNB, COL4A4, ANKRD12, ST8SIA5, BRD4, CROCCP3, OTUD4, ZXDB, ARHGEF11, NR6A1, TULP2, FBXW11, ZNF318, SFPQ,
RBM8A
